Silenced gene: ZNF613
Species: Homo sapiens
Database: CM4AI KOLF21J CRISPRi Gene Perturbation Atlas, Harmonizome

Up-regulated genes (237):
FIMP1, TSSK3, ZIC4, PTGER2, CELA3B, COX6A2, CFAP299, TUBB8, SSC5D, FGD2, MRPL37, TFEB, XAF1, SCRT1, RASGRF1, MAB21L2, BORCS7, TUBA4B, TPTE, OASL, BNIP5, ANKRD63, DMAC2, DAO, IL18R1,
DLL4, NECTIN2, PNOC, CLDND1, HAS1, GIMAP4, GRIN3A, PLD2, ATOH1, CCNDBP1, C1orf162, PCDHGA11, COQ2, GABRB2, TMEM176B, STMN4, AVP, IL1R2, DCAF4L1, ANKRD13A, MOBP, MYBPHL, EFEMP1, CCDC34, SNX9,
PTGER1, BANP, CAMK2A, LAD1, SLC25A41, TSSK6, SELENOI, MYL9, NPFFR1, PPP1R2C, AMER2, ZNF703, EPCIP, IL2RA, CYP4F12, MMP20, KLF5, SAMD5, ZNF487, ABCA6, DEFA5, GHDC, CRB1, MMP3, SNTN,
SMPX, ALG10, MYO1G, APOL6, WDFY4, ANGPTL3, TEX101, HPX, PDGFB, CLCA2, FGF21, SLC24A2, UTP14A, MBOAT4, HAUS5, FSCN2, PTK6, GOLGA8T, F5, ELAPOR1, CD6, SLC36A2, CCDC121, WDR49, CPLX1,
CATSPERH, CALM3, ZNF774, GOLGA7B, TXNDC8, APLNR, SGPP1, FOLR1, PAK5, MAGED4, SCNN1G, SLC16A11, SAMD11, ZFP28, USP27X, FAM209A, TGM2, CSF3R, RBBP5, C8orf74, ATP6V0A1, IER5L, PCID2, NR4A3, PAM,
C5orf52, LGSN, SPEF1, DNMT3A, FBXO25, ARRDC2, PFAS, DENND2D, MYSM1, CALHM3, CD69, SERPINB11, SMIM43, FBXW10, RSPH10B, SMIM24, PPP1R14C, MGAT4D, RP1, F7, COX7B2, H4C14, CD86, SYPL2, FAM153A,
RIC8B, NACA2, SOX14, FGL2, C17orf113, TRPM8, ZCCHC12, ALDH3A1, FAM177B, SPX, SLC6A20, UBE3A, OR51I2, PDCD1, TMEM71, POTEI, SDR16C5, TMPRSS4, PRSS41, PLA2G2C, DQX1, OST4, AP3B2, REELD1, SIM1,
DUSP8, HTR3B, LCORL, ACIN1, TAFA3, GPX6, DNAAF6, ACAN, CFAP61, BCO1, DZIP1L, TEX12, WT1, SLC17A2, KCNN4, LMOD3, RAB5B, UGT2B7, SLC6A2, CLRN1, TNFSF8, MIOX, SHROOM1, KCNH3, GKAP1,
CRHBP, SEPTIN12, ISLR2, PRPH, VWA5B2, KBTBD13, ONECUT3, SNAPC1, DDX4, ALOXE3, MYH7B, OR56A4, MEIG1, RAB8B, GPR26, ITGA8, LAMB4, MSMP, RSPO1, BHLHA9, PHLDB1, MAB21L1, PSG3, PAX6, FGF4,
EVPL, MAP7D3, LHX5, APOBEC3G, WNT9B, CRTAM, CRH, METTL16, LANCL3, HEATR9, ABCB11, LYNX1
